# CPC006 SKMEL28 6H-cot-10b-44.4

Organism: Homo sapiens
Source: Enrichr library LINCS L1000 Chem Pert
Set type: genes differentially expressed after treatment with a drug or compound
Resource: https://clue.io/

Up-regulated or higher (132):
- HUNK (hormonally up-regulated Neu-associated kinase)
- APEH (acylaminoacyl-peptide hydrolase)
- PPFIBP2 (PPFIB scaffold protein 2)
- ARFGAP1 (ARF GTPase activating protein 1)
- NR4A3 (nuclear receptor subfamily 4 group A member 3)
- RGS9 (regulator of G protein signaling 9)
- HLA-DRA (major histocompatibility complex, class II, DR alpha)
- KLHL26 (kelch like family member 26)
- DCAF11 (DDB1 and CUL4 associated factor 11)
- AURKA (aurora kinase A)
- NPM1 (nucleophosmin 1)
- HSP90B1 (heat shock protein 90 beta family member 1)
- ALG8 (ALG8 alpha-1,3-glucosyltransferase)
- NPTN (neuroplastin)
- HUS1 (HUS1 checkpoint clamp component)
- ATOSB (atos homolog B)
- MAB21L1 (mab-21 like 1)
- NOX4 (NADPH oxidase 4)
- PSMD10 (proteasome 26S subunit, non-ATPase 10)
- TADA3 (transcriptional adaptor 3)
- IGLV6-57 (immunoglobulin lambda variable 6-57)
- TJAP1 (tight junction associated protein 1)
- TBC1D1 (TBC1 domain family member 1)
- COPZ1 (coat protein complex I subunit zeta 1)
- PCLAF (PCNA clamp associated factor)
- C6orf62 (chromosome 6 open reading frame 62)
- DTX2 (deltex E3 ubiquitin ligase 2)
- PRCP (prolylcarboxypeptidase)
- COPS7B (COP9 signalosome subunit 7B)
- ATP6V0A1 (ATPase H+ transporting V0 subunit a1)
- APMAP (adipocyte plasma membrane associated protein)
- ATP5F1D (ATP synthase F1 subunit delta)
- DTNA (dystrobrevin alpha)
- TM9SF1 (transmembrane 9 superfamily member 1)
- ITPR1 (inositol 1,4,5-trisphosphate receptor type 1)
- PTPRC (protein tyrosine phosphatase receptor type C)
- USP22 (ubiquitin specific peptidase 22)
- FBXO21 (F-box protein 21)
- TMEM230 (transmembrane protein 230)
- PRNP (prion protein (Kanno blood group))
- IGHM (immunoglobulin heavy constant mu)
- NCAPD2 (non-SMC condensin I complex subunit D2)
- ALOX5AP (arachidonate 5-lipoxygenase activating protein)
- MT1G (metallothionein 1G)
- NPRL3 (NPR3 like, GATOR1 complex subunit)
- ALDH3A2 (aldehyde dehydrogenase 3 family member A2)
- NPBWR2 (neuropeptides B and W receptor 2)
- WDR7 (WD repeat domain 7)
- CD44 (CD44 molecule (IN blood group))
- HSPH1 (heat shock protein family H (Hsp110) member 1)
- BIN1 (bridging integrator 1)
- PPWD1 (peptidylprolyl isomerase domain and WD repeat containing 1)
- DPF2 (double PHD fingers 2)
- C11orf71 (chromosome 11 open reading frame 71)
- CTSZ (cathepsin Z)
- ITGA7 (integrin subunit alpha 7)
- ITM2B (integral membrane protein 2B)
- HAVCR1 (hepatitis A virus cellular receptor 1)
- NPM3 (nucleophosmin/nucleoplasmin 3)
- HFE (homeostatic iron regulator)
- ARID5B (AT-rich interaction domain 5B)
- ST18 (ST18 C2H2C-type zinc finger transcription factor)
- ZNF783 (zinc finger protein 783)
- MCTP1 (multiple C2 and transmembrane domain containing 1)
- ASB4 (ankyrin repeat and SOCS box containing 4)
- GAPDH (glyceraldehyde-3-phosphate dehydrogenase)
- SMYD3 (SET and MYND domain containing 3)
- PGAM1 (phosphoglycerate mutase 1)
- SHTN1 (shootin 1)
- ITGA4 (integrin subunit alpha 4)
- VIPAS39 (VPS33B interacting protein, apical-basolateral polarity regulator, spe-39 homolog)
- CALM1 (calmodulin 1)
- SPAG1 (sperm associated antigen 1)
- UCP3 (uncoupling protein 3)
- NEUROD6 (neuronal differentiation 6)
- KCND3 (potassium voltage-gated channel subfamily D member 3)
- PMP22 (peripheral myelin protein 22)
- KIF5B (kinesin family member 5B)
- CPOX (coproporphyrinogen oxidase)
- ITGA2 (integrin subunit alpha 2)
- ZNHIT2 (zinc finger HIT-type containing 2)
- CTSS (cathepsin S)
- NTRK2 (neurotrophic receptor tyrosine kinase 2)
- KDM4A (lysine demethylase 4A)
- LHCGR (luteinizing hormone/choriogonadotropin receptor)
- NCR3 (natural cytotoxicity triggering receptor 3)
- MLN (motilin)
- DICER1 (dicer 1, ribonuclease III)
- SYNRG (synergin gamma)
- ZNHIT6 (zinc finger HIT-type containing 6)
- KERA (keratocan)
- PGGT1B (protein geranylgeranyltransferase type I subunit beta)
- PIGF (phosphatidylinositol glycan anchor biosynthesis class F)
- SMG7-AS1 (SMG7 antisense RNA 1)
- ITGA2B (integrin subunit alpha 2b)
- ITSN1 (intersectin 1)
- ABCD3 (ATP binding cassette subfamily D member 3)
- EPS8 (EGFR pathway substrate 8, signaling adaptor)
- IL12A (interleukin 12A)
- CALHM2 (calcium homeostasis modulator family member 2)
- IFNGR1 (interferon gamma receptor 1)
- CALU (calumenin)
- CCDC59 (coiled-coil domain containing 59)
- EPHA3 (EPH receptor A3)
- AGL (amylo-alpha-1,6-glucosidase and 4-alpha-glucanotransferase)
- TOR1AIP1 (torsin 1A interacting protein 1)
- ARFIP2 (ARF interacting protein 2)
- ENPP1 (ectonucleotide pyrophosphatase/phosphodiesterase 1)
- LCN2 (lipocalin 2)
- TRAM2 (translocation associated membrane protein 2)
- MELK (maternal embryonic leucine zipper kinase)
- OGT (O-linked N-acetylglucosamine (GlcNAc) transferase)
- DLEC1 (DLEC1 cilia and flagella associated protein)
- PTPN21 (protein tyrosine phosphatase non-receptor type 21)
- PTMA (prothymosin alpha)
- USP1 (ubiquitin specific peptidase 1)
- NR4A2 (nuclear receptor subfamily 4 group A member 2)
- PPIA (peptidylprolyl isomerase A)
- TG (thyroglobulin)
- CLTA (clathrin light chain A)
- EPHX2 (epoxide hydrolase 2)
- RFC5 (replication factor C subunit 5)
- CDC14B (cell division cycle 14B)
- UTP14A (UTP14A small subunit processome component)
- CBLL1 (Cbl proto-oncogene like 1)
- ITCH (itchy E3 ubiquitin protein ligase)
- NR0B2 (nuclear receptor subfamily 0 group B member 2)
- NR2F6 (nuclear receptor subfamily 2 group F member 6)
- PLXNB2 (plexin B2)
- UBOX5 (U-box domain containing 5)
- NPAS2 (neuronal PAS domain protein 2)
- CAPN3 (calpain 3)

Down-regulated or lower (67):
ACAA1, ADAM28, ADH5, ADRB2, AGBL5, AICDA, AOC4P, AP3S2, APOC4, ARFRP1, ARHGAP25, ARHGAP33, ASGR2, ATF7IP, ATP5MG, BBIP1, BBS4, BCAN, BHMT2, BLVRA, BUB1, CA4, CACNB1, CD6, CEP83,
CFAP68, CIAO1, CIB2, CREBBP, CRYZL1, CUL3, CUL4B, CYP2A7, CYP3A43, DAP, DCLK1, DCT, DDX17, DENR, DEXI, DHRS2, DKK3, DNAH3, DYNLL1, EIF1AX, ELK1, EVA1B, FAM184A, FBXW4P1, FOXO4,
FPR3, GATA3, GGTLC2, GSDME, GYG2, HDAC6, KDSR, MAN2B1, NGRN, PLPP1, PPIG, PWP1, PYCR1, REX1BD, SIKE1, TFDP1, ZMIZ1
